A549 PHA-680632 10UM 72H
Homo sapiens, Enrichr library Sciplex Drug Perturbation Signatures 2025

Set type: genes differentially expressed after treatment with a drug or compound
Resource: https://jaspar.elixir.no/

Up-regulated or higher (500):
ABCA1, ABCC1, ABCC4, ABCG1, ABHD2, ABI1, ABLIM1, ABTB2, ABTB3, ACACA, ACSL3, ACYP2, ADAM9, AFF1, AFF4, AFTPH, AGFG1, AGPAT3, AKAP13, AKR1B1, AKR1C1, AKT3, ALCAM, ALDH1A1, ALDH1A2,
ALDH3A2, ANAPC5, ANKRD13D, ANKRD44, ANO6, APLP1, APP, ARFIP2, ARHGAP18, ARHGAP26, ARHGAP5, ARHGEF12, ARIH1, ARSD, ASAP1, ATP1B1, ATP6V1H, ATP9A, ATXN2, ATXN3, B4GALT5, BAIAP2L1, BCAS1, BCAS3, BCL2L1,
BDKRB2, BICC1, BICDL1, BIRC6, BLTP2, BLVRB, BMPR1A, BMPR1B, BPTF, BRPF3, CA12, CALR, CAMK1D, CAPN2, CASK, CD151, CD38, CD63, CD81, CD99L2, CDC42BPA, CDH17, CDPF1, CDR2, CEP120,
CERT1, CFH, CHD9, CHGB, CHKA, CHORDC1, CHST11, CIRSR, CKAP4, CLHC1, CLIP1, CLIP2, CLIP4, CLPTM1, CLU, CNNM1, CNTN1, CNTNAP3, COL4A3, COL4A5, CORIN, CP, CPEB4, CPLANE1, CPNE8,
CPPED1, CREBBP, CRIM1, CST3, CSTPP1, CTSD, CTTN, CUL3, CUX1, CXXC1, CYP20A1, DCBLD2, DCLRE1C, DDB2, DEAF1, DENND4A, DHCR24, DHCR7, DIAPH2, DNAAF9, DNAH14, DNAJC3, DOCK5, DPY19L3, DRAM1,
DST, DSTN, DUSP16, DUSP3, DUSP4, DUSP5, EDN1, EEF1A2, EFNA5, EGFR, EIF4G3, ELOF1, ENAH, ENSA, EPAS1, EPB41L1, EPB41L4A, EPHX1, EPS8, EPS8L2, ERBIN, ERC2, ERGIC3, ESCO1, ESYT2,
ETFA, EXOC6B, FAM107B, FAM114A1, FAM13B, FAM222B, FARP2, FCHSD2, FGD6, FHIT, FILIP1, FIS1, FKBP14, FOSL2, FOXN2, FOXO1, FRMD3, FRMD8, FTO, FXYD5, GALNT15, GBE1, GCC2, GCLM, GCNT3,
GDE1, GEN1, GLIS3, GLS2, GLYR1, GNAI1, GNPTAB, GOLGB1, GOLM1, GOLM2, GPCPD1, GPR135, GPRIN3, GRN, GSK3B, H2AC6, HEATR5A, HECTD4, HECW1, HERC4, HEXA, HGSNAT, HHIPL2, HIF1A, HIP1,
HLA-E, HNF4G, HNRNPH1, HNRNPK, HNRNPLL, HOMER2, IDH1, IDS, IFT54, IGFBP3, IGFBP4, IKBIP, IL1R1, IL6R, IP6K2, IRAK2, ITGB5, ITM2C, JARID2, JMJD1C, JOSD1, JUP, KATNBL1, KDELR1, KDM6A,
KIAA0319L, KIAA1671, KLHL5, LACTB2, LAMP2, LDLR, LGALS3BP, LHFPL2, LIPH, LITAF, LMAN2, LMNA, LPCAT3, LRMDA, LRP10, LRRFIP2, LTBP1, MACF1, MAML3, MAP1B, MAP3K8, MAP4, MAP7, MATN2, MBNL1,
MBNL2, MDM2, MEF2A, MEGF9, METAP2, METTL9, MFGE8, MGLL, MIB1, MINDY2, MKLN1, MLEC, MLLT3, MLXIP, MON2, MSH3, MTOR, MUC13, MUSK, MXD4, MYADM, MYO1B, NAMPT, NBEA, NCEH1,
NEDD9, NFAT5, NINJ1, NLGN4Y, NPEPPS, NR1D2, NR3C1, NR5A2, NRG1, NRP1, NRP2, NTN4, NUCB1, NUMB, NUP98, OGA, OPHN1, OPN3, OPTN, OSBPL9, PACS1, PANK2, PAPPA, PAQR5, PBLD,
PCDHB16, PCLO, PCNX1, PCSK5, PCYOX1, PDGFD, PDLIM1, PDZD8, PELI2, PERP, PGAP2, PHACTR2, PHPT1, PICALM, PIK3C2A, PLCD3, PLD3, PLOD2, PLPP1, PLS1, PLS3, PNKD, POC1B, POLH, POLR2A,
PON2, PPFIA1, PPP1R13B, PPP1R21, PPP1R9A, PPP2R5C, PPP3CA, PRAG1, PRDM10, PREPL, PRG2, PRKCI, PROCR, PRSS23, PRXL2A, PSME4, PTEN, PTGR1, PTPN4, PTPRF, PTPRK, PTPRM, PXDN, QRICH1, RAB10,
RAB31, RAB7A, RABAC1, RALGAPA1, RAPH1, RASAL2, RASEF, RBM47, RBMS1, RC3H1, RDH10, REEP3, RELL1, RFX7, RGS17, RHBDD2, RICTOR, RIN2, RNF145, RNF19A, RNF38, ROCK2, RPL29, RPS19, RPS27L,
RPS6KA3, RTN4, S100A4, SAMD4A, SCAMP1, SCD, SCRN1, SEPTIN9, SERINC5, SESN1, SETBP1, SETD2, SETD7, SFTPA2, SFXN5, SIK3, SIPA1L3, SLC22A23, SLC25A16, SLC2A6, SLC31A1, SLC38A1, SLC7A11, SLC7A5, SLC9A7,
SLC9A8, SLF2, SLMAP, SLPI, SLTM, SMOC1, SMURF1, SMYD3, SNF8, SPECC1, SPINT2, SPPL2A, SPPL3, SQLE, SQSTM1, SREBF2, SSR4, STAT3, STAT6, STK38, STK39, STRN3, SUPT20H, SVIL, SWAP70,
SYNGR2, SYTL2, TACC1, TAF15, TANC2, TAOK3, TBC1D17, TBC1D5, TCP11L1, TCP11L2, TEAD1, TET3, TFPI, TGFBI, TGIF1, TGOLN2, TIGAR, TIPARP, TLE1, TLN1, TM4SF1, TM4SF18, TM4SF20, TM7SF3, TM9SF3,
TMBIM6, TMC7, TMEM117, TMEM135, TMEM65, TMTC2, TNFRSF10B, TNFRSF10D, TNFRSF21, TNFSF15, TNKS2, TPD52L1, TPM2, TRAPPC9, TRIM44, TRIO, TSKU, TTC28, TYW1B, UACA, UBAP1, UBC, UBE2B, UBE2H, UBL4A,
UGDH, UNC13B, USP24, USP34, USP48, USP54, USP9X, UTRN, VCF1, VEZT, VOPP1, WDR7, WNK1, XRN1, ZBTB20, ZBTB4, ZDHHC5, ZFAND5, ZFP36L2, ZKSCAN1, ZMAT4, ZNF33B, ZNF37A, ZSWIM6, ZSWIM8

Down-regulated or lower (499):
ACLY, ACTG1, ACTN4, ADCY8, ADGRG6, ADNP, AGAP1, AGR2, AHCYL2, AHNAK, AKAP9, AKR1B10, AKR1C2, AKR1C3, ALDH3A1, ANKFY1, ANKRD30A, ANKRD52, ANLN, ANP32B, ANXA13, ANXA2, ANXA4, AOPEP, APBA2,
APBB2, ARB2A, ARHGAP11B, ARHGDIA, ARHGEF3, ARID1B, ARID2, ASAP2, ASPM, ATAD2, ATAD2B, ATF7IP, ATL2, ATRX, ATXN7L1, AVL9, AVPI1, BAZ1B, BRCA1, BRI3BP, BSG, C5, CAB39, CACNA1D, CACNA2D1,
CALU, CAMKMT, CANX, CAPNS1, CBX5, CCDC138, CCDC57, CCT3, CCT4, CDC27, CDC42SE2, CDK6, CEACAM6, CENPE, CENPF, CENPK, CENPP, CEP112, CEP128, CEP55, CHCHD3, CHD3, CKAP5, CLASP1, CLDN2,
CLN6, CLPX, CMIP, CMSS1, CMTM4, COA1, COL27A1, COL5A2, COMMD10, COP1, COQ10B, COX8A, CPLX2, CRACD, CRADD, CSE1L, CSGALNACT1, CSNK2A2, CTBP2, CYP24A1, DARS1, DCAKD, DDX46, DDX55, DENND5B,
DIAPH3, DIP2B, DIS3L2, DNAJC5, DNM2, DNMT1, DOCK1, DOCK10, DSCAML1, DYNC1H1, EIF3A, EIF3I, EIF3K, EIF4B, EIF5AL1, EML4, ENO1, EPC1, EPN2, ERBB3, ERCC6L2, ESCO2, EVA1C, EXOC4, EXOC6,
EXT1, EYA4, FAM120A, FAM161A, FAM168A, FANCA, FANCC, FANCI, FBL, FBXO11, FBXO17, FCGBP, FGFR1, FLNB, FN1, FNDC3B, FOSB, FOXP1, FTH1, FTL, FUS, GABRB3, GAPDH, GCN1, GDI2,
GDNF, GFPT1, GLI2, GMCL1, GMDS, GNA12, GNB1, GNPDA1, GPHN, GPR39, GPRC5A, GPS2, GRB2, GSR, GTF2IRD1, GTF3C2, GTPBP4, H4C3, HACD3, HDAC8, HDGFL3, HEATR5B, HERC1, HIPK2, HNRNPD,
HNRNPU, HSD17B11, HSP90AA1, HSP90AB1, HSP90B1, HSPA5, HSPD1, ICE2, ID1, IFT88, IGF1R, IGF2BP1, IGF2BP3, IGSF11, INPP4B, IPO7, ITGB1, JAG1, JPT1, KANSL1, KAT6A, KCTD13, KHDRBS1, KIAA1958, KIF13A,
KIF4A, KIFC3, KNTC1, KPNA2, KPNB1, KRT18, KRT7, KRT8, KRT81, KYNU, LARGE1, LDHA, LGR4, LIMCH1, LLGL2, LOC112694756, LPP, LRIF1, LRPPRC, LSM14A, LUC7L, LUC7L3, MACROD2, MAGI3, MAP3K13,
MAP3K14, MAP3K20, MAP3K21, MAP4K3, MARCHF5, MCM4, MED13L, METTL16, MGST1, MGST3, MKI67, MLPH, MMS22L, MPG, MPHOSPH9, MPP3, MPRIP, MPZL1, MRTFA, MSRB3, MTCL2, MTDH, MTUS1, MUC5AC, MUC5B,
MYBL2, MYCBP2, MYO10, MYO1E, NAP1L1, NARS2, NCAPD2, NCAPG2, NCOA3, NCOR1, NCOR2, NEDD4L, NFATC2IP, NFATC3, NFE2L2, NHSL1, NINL, NLN, NOP58, NOSTRIN, NPAS2, NRCAM, NRF1, NSD2, NSMCE2,
NSUN6, NT5C2, NTRK3, NUCKS1, NUDCD3, NUFIP2, NUP160, NUP210, OLA1, OSBPL10, OSBPL3, PABPC1, PAFAH1B1, PARD3, PAWR, PBX1, PBX3, PCDH9, PCM1, PDE10A, PDE4B, PDE4D, PDE7B, PDE8A, PDIA3,
PDS5A, PDSS1, PHB2, PHC3, PIBF1, PIGU, PIP4K2A, PIR, PKM, PKP4, PLCB4, PLCXD3, PLD5, PLEKHA5, PLEKHA6, PM20D1, PMM2, PNISR, PNPT1, POLA1, POLG2, POLK, POM121C, PON3, PPP2R5E,
PPP6R2, PRC1, PRKCA, PRKDC, PROS1, PRPF3, PRR11, PRRC2B, PRTG, PTK2, PTMA, PTPN12, PTPRA, PUM1, PUM2, QSER1, R3HDM1, RABL6, RAD18, RAD51B, RAI1, RAP1B, RAPGEF1, RB1, RBFOX2,
RBFOX3, RBL1, RBM3, RBM6, RCC1, RCOR1, RHOA, RHOBTB1, RHOT1, RHPN2, RNASE1, RNASE12, RNASE3, RNF43, RORA, RPH3AL, RPL18, RPL19, RPL28, RPL3, RPL4, RPL7L1, RPL8, RPLP0, RPLP1,
RPLP2, RPS11, RPS16, RPS17, RPS2, RPS20, RPS29, RPS6, RPS6KB1, RRBP1, RREB1, RRM1, RSRC1, SAP30BP, SBF2, SCAI, SEC11A, SEMA4B, SENP6, SEPTIN6, SERPINA2, SETDB1, SFMBT2, SFPQ, SH3RF1,
SHANK2, SINHCAF, SLC12A2, SLC22A3, SLC25A2, SLC25A43, SLC2A13, SLC35F3, SLC39A11, SLC3A2, SLIT3, SMAD6, SMC3, SMCHD1, SNAP25, SND1, SNRNP70, SNRPB, SON, SPATS2, SPATS2L, SPIDR, SPTBN1, SRBD1, SRGAP1,
SRSF7, SSH2, ST6GAL2, STK24, STX8, SUGP2, SUMF1, SUMO2, TAF1, TAGLN2, TASOR2, TBC1D22A, TBC1D2B, TBCD, TCF12, TCF7L2, TGM2, THADA, THSD4, THSD7A, TK1, TLK2, TMCC1, TMOD3, TMPO,
TMSB10, TNS4, TOP2A, TOP3A, TP63, TPD52, TPI1, TPM1, TPM3, TPM4, TPR, TPX2, TRIM28, TUBA1B, TUBB, TUBB4B, TUBGCP5, TXNRD1, UBAP2, UBE2D2, UBE2K, UBR5, UCK2, UHRF2, USP32,
USP40, USP7, VCL, VCP, VGLL4, VKORC1L1, VMP1, WDFY3, WDHD1, WDR62, WWC1, WWTR1, XPO1, XPO6, XRCC2, YWHAE, ZCCHC7, ZFR, ZNF146, ZNF280D, ZNF609, ZNRF3, ZRANB3, ZSWIM5
